tanespimycin-5566
Homo sapiens, Harmonizome dataset CMAP Signatures of Differentially Expressed Genes for Small Molecules

Set type: small molecule perturbation
Association: gene-small molecule associations by differential expression of gene following small molecule perturbation
Measurement: gene expression by microarray

Increased expression (99):
- ADCY7 (adenylate cyclase 7)
- AFF2 (ALF transcription elongation factor 2)
- AGMAT (agmatinase (putative))
- AKT2 (AKT serine/threonine kinase 2)
- AMPD3 (adenosine monophosphate deaminase 3)
- BAG2 (BAG cochaperone 2)
- BIN1 (bridging integrator 1)
- BLZF1 (basic leucine zipper nuclear factor 1)
- BUB1 (BUB1 mitotic checkpoint serine/threonine kinase)
- CACNB4 (calcium voltage-gated channel auxiliary subunit beta 4)
- CAMK1 (calcium/calmodulin dependent protein kinase I)
- CARD10 (caspase recruitment domain family member 10)
- CCNG2 (cyclin G2)
- CCR9 (C-C motif chemokine receptor 9)
- CD74 (CD74 molecule)
- CHORDC1 (cysteine and histidine rich domain containing 1)
- CLEC4E (C-type lectin domain family 4 member E)
- CNKSR2 (connector enhancer of kinase suppressor of Ras 2)
- COBLL1 (cordon-bleu WH2 repeat protein like 1)
- COL1A1 (collagen type I alpha 1 chain)
- CPEB1 (cytoplasmic polyadenylation element binding protein 1)
- CPQ (carboxypeptidase Q)
- CSRP2 (cysteine and glycine rich protein 2)
- DBF4B (DBF4B-CDC7 kinase regulatory subunit)
- DDIT4 (DNA damage inducible transcript 4)
- DHRS2 (dehydrogenase/reductase 2)
- DNAJA1 (DnaJ heat shock protein family (Hsp40) member A1)
- DNAJB1 (DnaJ heat shock protein family (Hsp40) member B1)
- DNAJB4 (DnaJ heat shock protein family (Hsp40) member B4)
- DRD1 (dopamine receptor D1)
- EGF (epidermal growth factor)
- ERO1B (endoplasmic reticulum oxidoreductase 1 beta)
- FGFR2 (fibroblast growth factor receptor 2)
- FH (fumarate hydratase)
- GALR3 (galanin receptor 3)
- GLRX (glutaredoxin)
- GLS (glutaminase)
- HAPLN1 (hyaluronan and proteoglycan link protein 1)
- HERPUD1 (homocysteine inducible ER protein with ubiquitin like domain 1)
- HIVEP3 (HIVEP zinc finger 3)
- HSP90B1 (heat shock protein 90 beta family member 1)
- HSPA1A (heat shock protein family A (Hsp70) member 1A)
- HSPA4L (heat shock protein family A (Hsp70) member 4 like)
- HSPA6 (heat shock protein family A (Hsp70) member 6)
- HSPH1 (heat shock protein family H (Hsp110) member 1)
- IFT27 (intraflagellar transport 27)
- IL2RG (interleukin 2 receptor subunit gamma)
- IL6R (interleukin 6 receptor)
- MAP1B (microtubule associated protein 1B)
- MAPK10 (mitogen-activated protein kinase 10)
- MDM2 (MDM2 proto-oncogene)
- METTL16 (methyltransferase 16, RNA N6-adenosine)
- MLLT11 (MLLT11 transcription factor 7 cofactor)
- MSC (musculin)
- MTHFR (methylenetetrahydrofolate reductase)
- N4BP2L2 (NEDD4 binding protein 2 like 2)
- NAP1L2 (nucleosome assembly protein 1 like 2)
- NBL1 (NBL1, DAN family BMP antagonist)
- OSGIN1 (oxidative stress induced growth inhibitor 1)
- P4HA2 (prolyl 4-hydroxylase subunit alpha 2)
- PDIA4 (protein disulfide isomerase family A member 4)
- PGF (placental growth factor)
- PLA2G3 (phospholipase A2 group III)
- PRB1 (proline rich protein BstNI subfamily 1)
- PRSS16 (serine protease 16)
- PVR (PVR cell adhesion molecule)
- RAB6A (RAB6A, member RAS oncogene family)
- RABGGTB (Rab geranylgeranyltransferase subunit beta)
- RFPL2 (ret finger protein like 2)
- RGS2 (regulator of G protein signaling 2)
- RNASE4 (ribonuclease A family member 4)
- RRN3P1 (RRN3 pseudogene 1)
- SEL1L (SEL1L adaptor subunit of SYVN1 ubiquitin ligase)
- SERPINH1 (serpin family H member 1)
- SH3BGR (SH3 domain binding glutamate rich protein)
- SLC34A2 (solute carrier family 34 member 2)
- SLC35F5 (solute carrier family 35 member F5)
- SLC5A3 (solute carrier family 5 member 3)
- SLC7A11 (solute carrier family 7 member 11)
- SLCO1C1 (solute carrier organic anion transporter family member 1C1)
- SRCAP (Snf2 related CREBBP activator protein)
- STIP1 (stress induced phosphoprotein 1)
- STYK1 (STY kinase 1)
- TCL6 (T cell leukemia/lymphoma 6)
- TENT5C (terminal nucleotidyltransferase 5C)
- TES (testin LIM domain protein)
- TRBC1 (T cell receptor beta constant 1)
- TREX1 (three prime repair exonuclease 1)
- ULBP2 (UL16 binding protein 2)
- UNC93A (unc-93 homolog A)
- VLDLR (very low density lipoprotein receptor)
- WDR59 (WD repeat domain 59)
- ZFP37 (ZFP37 zinc finger protein)
- ZNF10 (zinc finger protein 10)
- ZNF136 (zinc finger protein 136)
- ZNF165 (zinc finger protein 165)
- ZNF227 (zinc finger protein 227)
- ZNF235 (zinc finger protein 235)
- ZNF280A (zinc finger protein 280A)

Decreased expression (97):
ANKRD36B ANP32A-IT1 ATG16L1 ATG9A B9D2 BCL11B C1QTNF3 C6orf47 CALHM2 CFD CHAC1 CRYBG3 CTDP1 CYP1A1 CYP26A1 DNAAF2 DNMBP DNMT3A DRC4 DUSP2 EGR3 EMSY EPPK1 ERCC4 ESRP2
EXD3 FBXW7 FSTL3 GINS4 GPR19 GUSBP3 H1-3 HAUS2 HAUS6 HDAC4 HOXA4 HSPBAP1 ID1 IER2 JUNB KRT13 LAMP3 LIN7A LRFN4 LRRC37A3 LYPD1 MAP1S MAP3K6 MAPKBP1 MATK
MID1IP1 MMP15 MRM1 MRNIP MYC NPIPB3 OTUB2 PIGQ PIP5K1A PLCB3 PLEKHO1 POMT2 PPRC1 PRKCD PRPH PTDSS2 PTPRU PYCR3 RALGPS2 RFTN1 RGS16 RGS19 RIBC2 RPGR SLC12A8
SLC22A4 SLC68A1 SLC9A8 SMAD7 SNHG3 ST3GAL1 SUZ12P1 SYTL2 TAP1 TRPM4 TWNK UAP1L1 UBE2G2 ULK1 USP36 WDR76 XRCC2 ZNF573 ZNF652 ZNF721 ZNF747 ZXDC
